# BRD-K41996876_AG 9_HT29_6.0_h_10.0_um

Organism: Homo sapiens
Source: Harmonizome dataset LINCS L1000 CMAP Signatures of Differentially Expressed Genes for Small Molecules
Set type: small molecule perturbation
Association: gene-small molecule associations by differential expression of gene following small molecule perturbation
Measurement: gene expression by L1000 assay

Increased expression (22):
SCG5 PTGIS GJA1 IGL CLEC2B RTN1 GNLY CAST HOXB2 TRDV3 TRIB2 ARMCX2 TRD OSBPL10 HLA-DQA1 ARL4C 1060P11.3 TCEA2 PDGFRA HLA-DQB1 GUCY1A1 ITPR1

Decreased expression (10):
- ARID4B (AT-rich interaction domain 4B)
- DAPK1 (death associated protein kinase 1)
- HACD1 (3-hydroxyacyl-CoA dehydratase 1)
- LTF (lactotransferrin)
- MYO5C (myosin VC)
- PCDH9 (protocadherin 9)
- SLC27A2 (solute carrier family 27 member 2)
- TCN1 (transcobalamin 1)
- TENT5A (terminal nucleotidyltransferase 5A)
- TGFBR2 (transforming growth factor beta receptor 2)
